Organism: Homo sapiens
Source: Enrichr library L1000 Kinase and GPCR Perturbations
Set type: genes differentially expressed after knockdown, knockout, mutation or overexpression of the named gene
Resource: https://clue.io/

Up-regulated or higher (300):
NCAPH2 SLC20A2 SIGLEC7 NUDT9 RRN3 HYOU1 UPK2 RBM26 ACTL8 GUCY1A2 FBXO41 BSN RXFP3 PPY GATA2 KCNA6 PLK2 TAOK1 CHTOP LOC100131532 DAPP1 SIAH1 PDYN ILKAP TSN
CNNM2 ADCYAP1 BRME1 PAX7 PHLPP1 ELOB RPS2P45 FRMPD4 BRCA1 EP300 KCNQ3 RPL13 XDH RPL5 DNAJC6 NF1 RCVRN RYR2 RFX1 LINC01587 SYN3 CORO2B DLX2 PSAP CHD4
ADAMTSL3 EPS15L1 MARCHF5 DCAF15 SERPINA7 MAPK14 INSR RAB17 GFRA1 RYBP KIR2DS4 OR6A2 OR2W1 DYM TUT4 GRM5 MAP3K3 CASP2 ZNF518A HAPLN1 SLC17A4 LOC647070 CCDC51 KCNJ4 CCN1
SPRED2 PPP4R2 HK3 CPN1 FSD1 ABCF3 CNPY3 FBXO46 TGIF1 GDF11 CDKN2D NDUFB4 S100A1 PPBPP2 OR2S2 CYRIB ZNF391 DRD2 OR3A3 MYCN DGUOK SLC24A2 TMED9 KLHDC3 CHD1L
FLJ22184 USP27X ZXDC TNK1 S100P RPL15 AHDC1 MAPKAPK5 AAK1 MLN IL7 CCDC40 PHF20L1 RNF138 MKRN3 KCNA1 EDN3 INTS8 SLC6A20 SP4 GJD2 AGGF1 MOSPD2 NSD3 ANGPT4
SIPA1L1 MZT2B PCSK2 SLC29A1 NALF2 EFR3B PITPNC1 PTMA MGRN1 LOC100130741 CNOT8 LRTM1 PDE1B RAB6B ST8SIA5 MEF2A CEACAM3 DLC1 RPS6KA6 LGALS2 MMADHC PDE4C DLGAP1 PRSS8 PCGF1
BRD1 KIR2DL1 ZNF137P MAGOH SQSTM1 JPH2 CDKAL1 RAP1GAP RPA4 OSBPL10 TUFT1 SEC14L5 TENT5A TRBC1 TEX13B MYL9 EXOSC5 NDRG1 ACTL6B IGF1R LATS1 ADAM18 DYRK3 ZNF160 SCN11A
RSL24D1 ALPI EDRF1 CDH19 TSC1 SEZ6L2 SEMA4A CASP10 FXR1 RASGRP2 BMP3 EPHA7 RASAL1 ZNF780B LOC284244 CACNG3 TNPO3 ZNF335 ATG5 CAMKV DDN KRT35 C1QL1 NPC1L1 SULT1A2
FARP2 EGR1 MINK1 H2BC3 GJA9 TAX1BP1 ITGA2 SCN7A CARS1 HBP1 HAUS2 CNGA1 TKT MRPL24 ITIH5 NEUROG3 CCT7 KRTAP5-8 KCNV1 PNPLA3 CCNG2 GJA5 GNAZ RUNDC3A FUT9
NET1 CETN3 LUC7L3 SAFB2 WWC2 MAML3 RUFY2 DAPK1 GFRA3 ARSF MBTD1 LOC730227 MED14 H2BC14 TRIM2 PPP3CB CRLF1 AGER RPS8 HES1 P2RX6 TTLL5 PCDH7 TFF2 CR1
DGKG FEZF2 ZNF355P NR1H4 HCN4 DMD KCTD13 ZNF280B CSNK1E SNX13 SPRY4 PNRC1 GPR173 NOX3 RABGGTB N4BP2L2-IT2 TUBA1A ITGB3 SHC3 MBD1 GABPA ARGLU1 MAML1 OR2J2 DDX52
STAG3L1 LOC100272216 PRAMEF12 HTR2A RPL35A NFATC4 ATP11A DDIT4 ADCY9 TPM1 GFRA2 FGFR2 RIPPLY3 THPO ILF3 SGSM3 TIAM1 ZNF204P TIA1 BTN2A2 ITGA9 MATR3 CEP170B AMELX RUNX1T1

Down-regulated or lower (300):
NOP56, CYCS, HOXC5, CHEK2, PTCD1, SOCS1, AVL9, NEUROG1, TOPBP1, TTC38, RPP14, FEZ2, SNX4, CTNND2, LOC79999, SH3BP2, GYPA, TIMM17A, A4GALT, GRIK5, F2RL3, LHX5, PLA1A, SPACA1, GRIN2B,
MTNR1B, PITX2, SETD6, TCP10L, MCF2L2, RFC2, SLC18A3, REPIN1, PTGES2, SEC24D, PPAN, PVT1, ACP2, RPL18, ARHGAP24, MRPS2, VAX2, LARP7, TRIP6, FERRY3, HIRIP3, ZW10, ST3GAL2, EXOG, PCDHA10,
CCR5, NRIP2, CABYR, TRMT1, CCL22, AP3S2, LOC157627, SHOX, PDCD1, SYTL2, TRPM3, RAB3GAP2, NUP85, SYCP1, WASHC5, TAS2R7, MRPL40, URB1, PRKACG, STX4, RPS23, CCDC106, KARS1, CD36, CT62,
ROR1, CEP131, OTUD7B, CAMTA2, DTWD1, SLC25A30, RPS24, YIPF5, LDHB, EDAR, WRAP53, PSMD2, NOP14-AS1, CTNS, SLC13A2, RPL37, SETD3, SIGLEC8, KIF1C, NT5M, GNL3LP1, PROC, SKIC8, SYCP2, STX2,
SURF2, PLBD1, CHEK1, BLZF1, CEP112, NDUFS4, ATP5PB, RPS13, SAMSN1, GJA8, KIF20B, GPATCH2, RPL7A, FOXL2, ECHDC2, MYOD1, GPC5, PPFIA1, NR3C2, LRCH4, TCP1, GNRHR, FAM182B, CSTF2T, DHODH,
CLN3, DHRS7, MED21, NUP93, RETSAT, BMP8A, CSK, ATP2B3, CDC42EP4, RHO, TRPV1, SAGE1, ADAMTSL2, SPOUT1, EMSY, POLR3B, TMEM80, RRH, ETNK2, PRR16, IFT22, HIC1, SLC4A8, UBR7, MAK16,
GLP1R, PCNA, POU3F2, HOXD9, GP6, COMT, CCDC70, CYP2R1, CYLC1, ADAMTS7, ZNF174, IFNB1, DEFB126, ORMDL2, KIF2C, RTCB, FTSJ3, PCBP1, ZNF696, OGFOD3, ATG10, TNPO2, MAN1A2, MUS81, FAM66D,
RPS20, COX5A, PDE11A, ATP1B4, RPS18, LTC4S, ZNF185, MSH3, SNAPC4, TSR3, PDX1, RPS6, NXT1, TULP1, SRD5A2, THEM6, NECTIN1, PHB2, EEF1E1, PEBP1, INF2, KLHL20, TRBC2, ZBED5, FCHO1,
DHDDS, PCBD1, KRT83, MRPS35, NUDT7, GRK1, SRD5A3, HAND2, WDR73, DHX30, TBC1D13, PSME3IP1, NAA11, SPTAN1, OPA3, TACR1, RPL9, RAD51, AGO2, MGAT4C, EPB41L4A, LOC440792, MLL4, ZNF639, OAZ3,
RPL13A, XYLB, CMA1, RINT1, SGCB, ADCY10, IL13, TRAIP, TAF2, RPS15, PMS2P5, SIX5, DDX19A, PSMA1, RANBP3, RPS12, ASAP3, MTCL2, BRD7P3, NUBPL, FNDC8, METTL5, PIP4K2A, RPS3A, MYO19,
CYP2A7P1, DEPDC5, SFRP5, CCDC86, DYNC2I1, URB2, KCNQ4, SLC25A11, RPL39L, MCM2, ATP5IF1, CCIN, TNFSF12, FZR1, POU2F2, TYRP1, ZFY, CLEC1B, SLC10A3, FKTN, DENND4B, TEX30, GOLGA4, RPL39, PLA2G12A,
NT5C, GTF2F1, TCHH, GABRA6, MAP1A, GMPPB, ROBO4, UBAC1, SIRT7, TAPBPL, RPS16, CERS6, BORA, HTRA2, PRKAA1, CRYGC, DBF4, GNPDA1, TMEM168, GNAT1, SRRT, CACNG2, TRIM14, RPS29, PHAF1

Set: GPR101 knockdown 96h PC3
